Set: BRD-K12184916_NVP-BEZ235_HA1E_24_h_3.33_um
Species: Homo sapiens
Database: Harmonizome dataset LINCS L1000 CMAP Signatures of Differentially Expressed Genes for Small Molecules
Set type: small molecule perturbation
Association: gene-small molecule associations by differential expression of gene following small molecule perturbation
Measurement: gene expression by L1000 assay

Increased expression (95):
- 1060P11.3
- AHNAK2 (AHNAK nucleoprotein 2)
- AMDHD2 (amidohydrolase domain containing 2)
- ANXA1 (annexin A1)
- ANXA4 (annexin A4)
- ARG1 (arginase 1)
- ARL4C (ARF like GTPase 4C)
- ATF4 (activating transcription factor 4)
- ATP5MC2 (ATP synthase membrane subunit c locus 2)
- ATP9A (ATPase phospholipid transporting 9A)
- CALML5 (calmodulin like 5)
- CAMLG (calcium modulating ligand)
- CCNB1IP1 (cyclin B1 interacting protein 1)
- CDK19 (cyclin dependent kinase 19)
- CEBPB (CCAAT enhancer binding protein beta)
- CHI3L1 (chitinase 3 like 1)
- CLEC2B (C-type lectin domain family 2 member B)
- COX7A1 (cytochrome c oxidase subunit 7A1)
- CTBP1 (C-terminal binding protein 1)
- CTSK (cathepsin K)
- CYBRD1 (cytochrome b reductase 1)
- DDIT3 (DNA damage inducible transcript 3)
- DEPP1 (DEPP autophagy regulator 1)
- DHRS3 (dehydrogenase/reductase 3)
- DUSP6 (dual specificity phosphatase 6)
- EIF4B (eukaryotic translation initiation factor 4B)
- EIF5 (eukaryotic translation initiation factor 5)
- FGR (FGR proto-oncogene, Src family tyrosine kinase)
- FOXG1 (forkhead box G1)
- GABARAP (GABA type A receptor-associated protein)
- GABRP (gamma-aminobutyric acid type A receptor subunit pi)
- GADD45B (growth arrest and DNA damage inducible beta)
- GNPDA1 (glucosamine-6-phosphate deaminase 1)
- GPR137B (G protein-coupled receptor 137B)
- GPR37 (G protein-coupled receptor 37)
- GPX4 (glutathione peroxidase 4)
- GREM1 (gremlin 1, DAN family BMP antagonist)
- GUSB (glucuronidase beta)
- H1-0 (H1.0 linker histone)
- H2AC25 (H2A clustered histone 25)
- HAUS4 (HAUS augmin like complex subunit 4)
- HEBP2 (heme binding protein 2)
- HES1 (hes family bHLH transcription factor 1)
- HMGA1 (high mobility group AT-hook 1)
- HSD17B11 (hydroxysteroid 17-beta dehydrogenase 11)
- HSD17B2 (hydroxysteroid 17-beta dehydrogenase 2)
- IGBP1 (immunoglobulin binding protein 1)
- INSR (insulin receptor)
- IRS2 (insulin receptor substrate 2)
- ITGB4 (integrin subunit beta 4)
- ITPR3 (inositol 1,4,5-trisphosphate receptor type 3)
- ITPRID2 (ITPR interacting domain containing 2)
- KDSR (3-ketodihydrosphingosine reductase)
- KYNU (kynureninase)
- LETMD1 (LETM1 domain containing 1)
- MAFF (MAF bZIP transcription factor F)
- MCOLN1 (mucolipin TRP cation channel 1)
- MGAT4B (alpha-1,3-mannosyl-glycoprotein 4-beta-N-acetylglucosaminyltransferase B)
- MOXD1 (monooxygenase DBH like 1)
- MUM1
- MZT2A (mitotic spindle organizing protein 2A)
- MZT2B (mitotic spindle organizing protein 2B)
- NONO (non-POU domain containing octamer binding)
- NOP53 (NOP53 ribosome biogenesis factor)
- NPC1 (NPC intracellular cholesterol transporter 1)
- NSA2 (NSA2 ribosome biogenesis factor)
- OSBPL1A (oxysterol binding protein like 1A)
- OXA1L (OXA1L mitochondrial inner membrane insertase)
- PARP6 (poly(ADP-ribose) polymerase family member 6)
- PGLS (6-phosphogluconolactonase)
- PHYH (phytanoyl-CoA 2-hydroxylase)
- PLAAT3 (phospholipase A and acyltransferase 3)
- PLPP2 (phospholipid phosphatase 2)
- RGCC (regulator of cell cycle)
- RPL36 (ribosomal protein L36)
- S100P (S100 calcium binding protein P)
- SCCPDH (saccharopine dehydrogenase (putative))
- SLC25A6 (solute carrier family 25 member 6)
- SLC38A2 (solute carrier family 38 member 2)
- SNHG32 (small nucleolar RNA host gene 32)
- SPRY4 (sprouty RTK signaling antagonist 4)
- SPSB3 (splA/ryanodine receptor domain and SOCS box containing 3)
- SQSTM1 (sequestosome 1)
- ST13 (ST13 Hsp70 interacting protein)
- STX1A (syntaxin 1A)
- TBC1D15 (TBC1 domain family member 15)
- TCN1 (transcobalamin 1)
- TM4SF4 (transmembrane 4 L six family member 4)
- TMC5 (transmembrane channel like 5)
- TMEM204 (transmembrane protein 204)
- TPP1 (tripeptidyl peptidase 1)
- UBXN1 (UBX domain protein 1)
- VAT1 (vesicle amine transport 1)
- VNN1 (vanin 1)
- WDTC1 (WD and tetratricopeptide repeats 1)

Decreased expression (130):
ALDOC LOC100505650 ALDH18A1 CYCS IL32 ALB GOLM1 MLEC RHOB SACS KDELR2 CXCL6 STC2 ADAMTS1 CLIC3 GPC3 LEF1 PDZK1 SCD YWHAB ABAT CADM1 MAGT1 ODC1 P4HA1
SRGN CTSZ LRRC59 FABP1 MYCBP AGT NOTCH2 CHST15 P4HA2 CCL20 PGAM1 TMED9 PEG10 IGFBP5 HSPB8 PDIA4 PYCR1 PPP1R3C CCL2 LRRC17 INSIG1 ITM2C PTGER4 GALNT2 MSMO1
ENO1 CKAP4 NAT1 DHCR24 PSPH TFF3 GBP1 PFKFB3 COL5A1 NAA15 UCHL1 CDH2 GCLM ABCB1 CTSC BNIP3 P3H2 UGDH PKM GREB1 GYS1 BCAT1 KCNJ16 KRT13 PLOD2
HYOU1 PDIA6 DDC NCAM1 EGF FKBP14 SEC24D CNN3 CD24 SSR1 PSAT1 FNDC3B SERPINH1 ADGRG1 GSTM3 TTC39A AK4 VCAM1 FKBP11 AMMECR1 TNC CXCL1 NRCAM WNT5A ADRA2A
ARF4 CLU DHRS2 WT1 PHLDA2 PCP4 IGFBP4 ACKR3 PGK1 DDIT4 ACSL3 TNFAIP8 ME1 ADI1 XBP1 AQP3 FGL2 LOXL1 KRT18 LAPTM4B HMGCS1 CEACAM7 SQLE PTGDS ARG2
SLC39A14 CXCL10 GLIPR1 IGFBP3 NEDD9
